Organism: Homo sapiens
Source: Enrichr library LINCS L1000 Chem Pert
Set type: genes differentially expressed after treatment with a drug or compound
Resource: https://clue.io/

Up-regulated or higher (8):
- DTX3 (deltex E3 ubiquitin ligase 3)
- FBXO7 (F-box protein 7)
- BMP15 (bone morphogenetic protein 15)
- LAG3 (lymphocyte activating 3)
- BMP7 (bone morphogenetic protein 7)
- KCNK5 (potassium two pore domain channel subfamily K member 5)
- CDV3 (CDV3 homolog)
- DR1 (down-regulator of transcription 1)

Down-regulated or lower (11):
ELK1, DHTKD1, CSGALNACT2, JADE2, KNOP1, HSPA1A, DNPH1, GOLPH3L, DPY19L2P2, ZBTB3, ADCY9

Gene list: CPC005 VCAP 24H-nicotine ditartrate-10.0
